# Cell-essential genes in NB4

Organism: Homo sapiens
Source: BioGRID ORCS
Library: Focused Ras Synthetic Lethal Human CRISPR Knockout Library (CRISPRn, knockout, Cas9)
Format: Pool, negative selection
Genes scored: 18663
Analysis: Log2 Fold Change (L2FC)
Hit criterion: Score.1 (CRISPR Score (CS)) < -1.0
Study: Wang T (2017), PMID 28162770

The Wang et al., 2017 library contains the Wang et al., 2015 library + a sub-library targeting 497 additional protein-coding genes

Hits (1931):
DNM2, TXNL4A, PRPF8, MYBBP1A, RPL8, GOLGA6L1, EIF6, MYC, CCT2, CDC16, BCL2, RPL23A, CCT3, DYNC1H1, RPL36, WASHC1, RUVBL1, POLR2I, TRMT112, ALG2, RUVBL2, RPS19, SF3A2, DDX23, SF3A1,
RPP21, PTPMT1, RPL3, POLR2J3, U2AF2, ICAM5, AIRIM, TFRC, VARS1, RPS8, GPN2, PRMT5, PPP2CA, EEF2, RPL13, BUB3, ATP6V0C, DDX49, SCD, HAUS5, RPL32, WDR77, RRS1, MAK16, RPL18,
SRSF1, DBR1, ERCC2, ESPL1, DHODH, MRPL4, TUBB, GPS1, RPL37, CKAP5, PRPF19, DBP, H2AC18, H2AC19, NOP16, PLK1, UMPS, HSD17B10, INTS3, RFC3, LRR1, POLR2J2, GOLGA6L4, HSD17B12, KPNB1,
GMPPB, RACK1, EXOSC6, SARS1, VPS28, TSLIG1, HNRNPU, NDOR1, CFAP298, GINS2, ICAM3, UROD, TP53RK, CDIPT, H3C13, RPL15, RPL9, TBCC, THOC3, POLR2J, RPL5, QARS1, FTSJ3, SCAP, PUF60,
IARS1, WDR74, RPL10, NSMCE3, HSPE1, POLR2L, SRSF2, FARSA, MED11, METTL16, CDC45, PMF1, ELL, RPA1, HAPSTR1, RPL11, SPC24, YARS2, MYB, RPL38, RPS3A, EMC7, ZBTB11, PSMC6, PCNA,
TRAPPC1, AQR, CCT4, PAFAH1B1, PRPF38B, DAD1, RPL37A, RPL27A, NCAPD2, MRPS34, ATP1A1, PES1, ATP6V1A, PCBP1, DCAF1, KRI1, SNRPD2, CBFB, WDR1, WDR12, KIF11, ADSS2, EXOSC4, USP5, GABPB1,
TMEM41A, RRM1, NPIPA1, RPL12, KIF18A, NCBP2, POLR3K, RPL26, DTYMK, MED16, POLE2, DHFR, TRRAP, PSMB3, EIF2S3, PSMD4, RSL24D1, TTI1, ATP2A2, SEC13, SF3B3, SART1, LONP1, POLR3H, RRM2,
EFTUD2, PRIM2, NOC2L, DONSON, DHX15, YRDC, SMC2, ZGLP1, IMP3, MRPS6, RFC5, DUT, TUBGCP2, PPP4C, RPL7A, ZFP36L2, RPL30, HDAC3, NRDE2, RPS4X, RPS12, INTS9, PTMA, POLR2D, USP17L21,
CDC20, SEC22B, PSMG3, RPS15A, GAPDH, EIF4A3, RFC2, TBC1D3B, HEATR6, FDXR, ENO1, POP5, TRIM28, LSM2, NOC3L, AFG2B, DCAF7, RNGTT, CENATAC, DDX56, CTAGE8, DNLZ, TELO2, UBE2I, ASH2L,
TBCB, UQCRC2, ANAPC2, NARS1, TARS2, NUP85, NSL1, COPB2, PELP1, ATP6V1D, GEMIN5, ARL2, CDCA8, XPO1, PSMA7, PSMB6, H2BC13, UTP23, HNRNPK, RPS16, IGF1R, PRPF6, SPOUT1, RPL14, SNU13,
MCMBP, CDC5L, HEMK2, URB2, NDE1, PHF5A, RPS15, SEC61A1, PML, H2AC14, RPS13, AURKB, PRMT1, LIPT2, EPC2, MFAP1, CEP57, PFAS, MVD, RPL35, TUBGCP5, CHAF1A, MED30, CDC27, ICAM4,
TBCD, ACTL6A, CENPM, KIF15, RABGGTA, CLTC, PSMA6, TUBG1, PSMC5, TERF2, ADSL, CLNS1A, GRWD1, GFER, POLR1B, CHERP, ECD, TPX2, CDC123, EXOSC3, RTEL1, CFAP410, PSMB4, SSU72, PRPF31,
TONSL, EEFSEC, DDOST, LARS2, PFN1, ACO2, YY1, ICAM1, AK2, RFT1, H2AC13, POLR1G, PRIM1, TUBB4B, EEF1A1, WDR43, CEBPA, FDPS, MARS2, RBM39, RAD9A, FARSB, CHMP6, TSR2, MCL1,
CTC1, EMG1, CCT5, RPS9, SHQ1, URB1, COPA, RANGAP1, KRR1, BIRC5, WDR18, EIF2S1, FPGS, EIF5A, SNRPE, GUK1, TTC27, NUDC, DDX21, SEPSECS, RPRD1B, SDAD1, PRPF38A, PET117, THAP11,
GOLGA8N, HEATR1, UHRF1, CHMP2A, NBPF10, RPS14, BLTP2, NVL, LAS1L, QTRT1, OGDH, POP7, HSPA9, MED23, HUS1, ABHD11, INO80, NOP58, SKA3, SMC1A, ATIC, CDC73, RBM8A, RGPD5, RGPD6,
FKBPL, DHX33, RAF1, SNAPC5, MED22, HARS1, PSMD14, OGA, TKT, ZNHIT2, SAP30BP, GEMIN4, DDX54, DHDDS, AARS2, PWP2, RPL17, HNRNPH1, SACK1E, SS18L2, ZNG1C, ZNG1E, CDT1, VPS25, OSGEP,
PSMC3, GNB1L, POLR1A, STRAP, PI4KB, GART, TRPM7, DDX27, NSMCE1, FUT1, RAD51D, CENPW, CDC23, CDK1, TOP1, PGK1, CDS2, NOP2, TYK2, SNRNP25, RPL24, RPL31, PEX5, CEBPZ, MED1,
SNRPD1, HSPA5, POLD2, RBM14, RBM14-RBM4, KAT8, POLG2, SREBF1, ATP6V0B, MDN1, MTHFD1, RFK, CYTH2, PRPF4, SMC4, COX17, FNTB, SPI1, HCFC1, METTL1, POLA1, TTC5, CPSF1, UTP20, H2BC15,
CCT8, NELFB, DDX39B, PCF11, RBM17, DARS2, USP17L12, EIF3G, CTPS1, H3C15, H3C14, CARD8, TSEN54, POLR1F, TIMELESS, SNRPD3, ATP6V1B2, PKM, RPL23, RPS2, RPL6, COQ4, RBM22, CYB5B, TCP1,
TEDC1, ATP6V1F, RPL13A, OAZ1, FAU, METTL3, POLR2C, POLR2G, GOLGA6A, CLP1, KAT7, PWP1, PMPCA, AP2S1, TRNAU1AP, CAD, PPCDC, H2BC3, EIF5AL1, COA5, NHP2, CCT6A, IPO13, RBBP6, TAF3,
POLR1C, RARS1, RPS27A, RPS28, CFAP20, NXF1, RCC1, CNOT1, KIN, POLR1H, PSMD2, DDB1, ACTR1A, USP17L19, RMP64, HAUS8, MED12, COPS5, DDX20, DOLK, NPLOC4, GPN3, CHMP4B, MRPL20, NAA10,
SLC7A6OS, COPS4, PSMD6, PPP2R1A, UBA3, CDCA5, SMU1, DNAJC9, POLE, CARS1, HGS, SEPHS2, TBC1D3C, NFS1, PGD, TBC1D3, NUBP1, DIS3, HEXIM1, RPS7, KATNB1, MRPS27, WDR75, ELAC2, PPIL2,
ATP5F1D, TACC3, GOLGA6D, OSBP, NOTCH2NLA, PMVK, EXOSC7, SF3A3, BRD10, TPI1, PSMB7, XAB2, RPL27, SAP18, RNASEK, POLR3C, TBC1D3F, UTP6, YARS1, MASTL, IARS2, MARCHF5, GRIN2D, KRAS, SKA2,
CIAO3, TRIM49D2, DPH6, MICOS10, PSMD1, RABGGTB, RPL10A, TRIR, CPSF2, CSE1L, SNIP1, CCNA2, SNRPF, STEAP3, NUDT21, SNRPG, TBC1D3H, PSMD13, SNRNP35, FARS2, ZNG1F, TOMM22, CTU2, LIN52, DARS1,
GET1, COX15, NOL9, ZPR1, ALG1, ANAPC4, SUPT16H, RAVER1, BUD31, FDX2, GTSE1, NAA25, MAU2, NEK1, PREB, BUB1B, DHX9, RPAP1, ELP6, MED14, COASY, MRPL46, DHX38, SF3B5, U2AF1,
BYSL, HAUS4, ANKLE2, SHOC2, RPSA, CNOT3, ZNF574, MECR, RPS23, GRPEL1, KEAP1, RPS11, TRIM24, RMP24, MRPL57, MRPS16, GOLGA8O, POLR2E, TRAPPC5, RAD21, TMEM143, MRPS15, SKIC8, IPPK, UBL5,
CDC7, SRSF7, UBA2, NOB1, PNN, DNAJA3, AARS1, INCENP, TSEN34, COPB1, PRC1, SDHA, HSPA8, CIAO1, SUPV3L1, CDK9, RAN, SRRM1, PRELID1, DAXX, FXN, USP39, CSTF1, GOLGA8J, TPRX1,
WEE1, MTREX, HNRNPA2B1, MED24, ALDOA, TEFM, PSMC4, CYC1, PFDN6, SOD1, ATRIP, PDRG1, ABCB7, HNRNPL, SGF29, GADD45GIP1, RPL4, SRBD1, WARS1, GNL3L, MRPL21, VCP, GEMIN2, EIF3E, MAT2A,
PSMD12, TBCA, ODAD1, ABCF1, UBTF, RPP38, TRAPPC8, ZMAT2, FUT2, NSF, TRMT61A, SMC3, ZBTB35, CCT7, POLA2, H2BC18, RPL34, UBE2M, ATL2, KNTC1, ATP6V0D1, MRTO4, SF3B2, WDR4, CCNH,
SUPT6H, MRPS25, MTG2, RAD51, DPH3, PRORP, NIP7, RNF113A, WDR82, RPN1, ZC3H8, NAPA, DCTN3, KDSR, NAT10, FBL, NCAPH, PMPCB, RPS18, EIF3I, SEC23B, PPAN, PPAN-P2RY11, GTF2B, CDK7,
PARG, IMPDH2, RPTOR, ZNF22, AHCY, PPAT, RPS10, MMS22L, RBM25, HMGB1, DLD, CHORDC1, CTCF, RPL18A, DPY30, DDX11, FAM50A, CAB39, GCLC, NAMPT, POLG, WAPL, BUD23, DTL, PMF1-BGLAP,
CARNMT1, OGT, HARS2, MBTPS2, RPA2, KIF23, ARIH1, MARS1, DDX46, PDCD2, TYMS, PIK3C3, UFD1, NOL10, RPL35A, GFPT1, NAIF1, RBX1, AGPS, NOP56, CCNQ, MTRNR2L7, RPS5, IDH3A, KANSL3,
POLR1E, SPAG5, VMA22, EPS8L3, THOC2, GATB, PHLDB3, DNMT1, HAUS7, PHB1, EIF3B, ROMO1, GTF3C1, SNRNP200, RAD51C, RARA, RPL7, MAP3K7, UPF2, ARHGAP35, PPA1, MRPL43, AURKAIP1, NUP93, MED9,
WDR36, POLR3E, TOE1, CIAO2B, PEDS1-UBE2V1, NDC80, RNF40, ZMAT5, ZNG1B, POLD3, PPP6C, RPS25, NOP9, DMAP1, POLR3A, RBMX, TBC1D3G, EXOC7, EIF1AD, CA11, EIF2B5, MED19, EIF2B2, MAD2L1BP, ZC3H4,
ZSWIM9, EXOSC5, RPAIN, RPE, DOHH, RTF1, MCM3, SF1, TRMT5, XRCC3, ARID3C, RPL28, ARPC4, EIF3CL, ZBTB7B, AP2A1, SETD2, NPIPB5, TSR1, UTP4, SDE2, AASDHPPT, ATP6V1G1, GABPA, PFDN2,
POLR2H, POLRMT, HINFP, NOPCHAP1, NFYA, UBA1, MCM7, TWNK, ELOA3BP, BOP1, MCM5, RPS3, PGAM1, SPHK2, SNF8, MCM2, POLR2A, LCMT1, SF3B4, RPS29, AURKA, YME1L1, SMG5, TFPT, KPTN,
NDUFAB1, SLC1A6, EIF5B, CDK13, PEDS1, GMPS, TRAPPC11, 729574, NBPF15, SUPT5H, TAMM41, THOC7, KARS1, RAB5C, ILF2, PSMA3, NIPBL, PDAP1, PDE4DIP, USP9X, ERCC3, PSTK, RPLP0, YJU2, CHD1,
CCNF, H2BC21, EIF3C, LIAS, RNPC3, HAUS3, HSCB, KDM8, TUT1, PPCS, ASPM, TARS1, MRPL53, ICMT, MED21, SON, C10orf88, TEN1, MAGOH, KAT5, NPIPB9, INAFM1, CDKN2AIP, P2RY11, GNL3,
SSBP1, MTF1, RPP30, GOLGA8R, LMO2, MCM4, CCNB1, PSMD11, RAD17, ELOA3DP, LTO1, CCNK, FEN1, H3C2, SULT2B1, SNAPC2, LIG1, MRPS14, POLR2B, UNC45A, GOLGA8M, ACTR10, CDK10, ESS2, GAK,
EIF4A1, IKZF1, CEP131, DDX47, PRPF3, CDC40, DNAJC17, CTR9, DPH1, NUP88, SPC25, GINS3, AP2M1, CALM3, COPE, IPO11, UBA52, DKC1, MRPS11, ATMIN, EMC2, MPI, PYROXD1, ACTR2, ARHGAP11B,
C5AR2, GSS, NAA50, VPS13D, WDR3, DIMT1, INTS5, ETF1, EXOSC10, DHX8, EIF5, COG4, INTS11, PTPN23, ANAPC5, FLII, DYNLL1, SAE1, CDC37, GTF2H3, COX10, CDAN1, HJURP, DCTN2, LIG3,
FCGR1BP, ZNF541, EIF2B4, SYNGR4, SDHB, ZEB2, SREBF2, WDR46, DNM1L, DYNC1I2, TADA1, DYNC1LI1, ANAPC10, MTPAP, SLC4A1, RBM19, RASIP1, SOX4, ST20, KANSL1, TPT1, MED7, DCTN5, LSM11, CCDC116,
FNBP4, ALYREF, EIF3D, RRP1, VMP1, RBBP5, TSC1, GNG8, MMS19, OXSM, TRIAP1, COPS2, EARS2, TAF2, WDR83, RPS17, WNK1, TBL3, COQ6, BANF1, MYH9, PRAMEF6, WDR7, MIS18A, RNF20,
TSEN2, BICRA, PCBP2, NCBP1, DPH5, USP8, SLTM, USO1, ISCA1, RFC1, EMC1, GOLGA8K, AFG3L2, NUTF2, EBNA1BP2, GSPT1, METTL14, NCOR2, CCDC9, KIAA1614, NPIPA7, NPIPA8, EPRS1, SP8, ISCU,
LARS1, NBPF12, TFIP11, TUBGCP4, HSPA14, FIP1L1, LSM3, SLU7, NDUFA7, ZBTB2, UNCX, DDX51, CFL1, HUWE1, MEIS3, NMD3, LSM7, GTF3C4, STRN4, VMA12, GOLGA6C, MAMSTR, SPRTN, SLC29A1, SRM,
PABPN1, ATG4D, CAPZB, H2BC4, MOCS3, PAK1IP1, POP4, KAT2A, MRPL34, COPS6, NCAPG, DPAGT1, MYORG, NGDN, NUTM2B, RPLP2, SLC1A5, FOXA3, NUF2, ATPAF2, KRTAP2-1, KRTAP2-2, NOL11, RSPH10B2, EIF2B3,
STK11, NR2C2AP, INTS13, H2BC17, NFYC, PPIH, RNPS1, RDH8, ELP3, MEPCE, NLE1, PAM16, SNUPN, ATP6AP1, HYPK, INO80E, TTI2, NUDCD3, SKA1, HMGCR, RNH1, RPP25L, SCO2, REXO1L1P, PLEC,
EIF1, TAF15, DDX1, ATR, GTF3A, WRAP73, HMGCS1, TOP2A, TRIM52, ZWINT, CLEC18C, DIAPH1, PDSS2, PRKRIP1, RCL1, ATP2B1, TRAPPC4, NUS1, SMC5, MED10, IMP4, LRRC47, YAE1, GGA3, YTHDC1,
SNW1, MFN2, MYL12B, NEFM, ANAPC11, PEX7, SAMM50, BORA, H2BC12, C2orf72, H3-3A, GTPBP4, MRPL55, TENT4B, HNRNPDL, ATP6AP2, NUP98, RTF2, MYH7B, PPP1R8, RPS6, PPA2, TIMM10, CEBPE, E4F1,
PDE3A, MRPL10, ATP5F1A, COA6, DHX37, ALG14, PPWD1, TAFAZZIN, NEDD8, SNRPA1, WDR33, DCTN1, NUP133, IREB2, PSMA1, HNRNPC, SNX15, SNRNP70, BRIX1, KDM1A, CACNA1A, CYCS, EP300, PSMC2, ACTR8,
ARSG, CNOT11, SNAPC4, TSC2, H4C11, H4C12, PPP5C, CHD8, PARS2, RBP3, KCNJ18, ARMC7, C6orf132, AP2B1, MRPS18A, ZNF598, BTF3L4, TRNT1, CWC15, ELP5, KRT17, CREB5, BRMS1, MPHOSPH10, THG1L,
WIPF3, NOP53, POTEE, FDX1, MRPL28, RPL29, MEX3C, SPDL1, RIOK2, SLC8A2, CTAGE9, NUP153, CASP8AP2, SLC25A42, SLC20A1, ATP5F1B, MRPS35, EIF2S2, NUP160, PKMYT1, EXOSC1, POLR2F, FAM86B2, COX6B1, EIF3H,
SEC14L1, SELENOW, RPS20, ANKRD49, LENG1, POLM, LINC02875, CPSF3, HASPIN, PRPF39, SAFB, CHD4, C9orf163, CENPA, FBXO41, PHF12, XRN1, CMTR1, DNAAF10, CTAGE4, POP1, NBPF11, NDUFA13, DDX59, UBE2K,
GEMIN8, RTTN, NSA2, ERH, INTS4, ZBTB10, NOL6, GPN1, MMGT1, CSNK1A1, DICER1, H2AC7, EFR3A, TAF6, MTG1, PPP1CB, RNASEH2A, SPDYE5, GNL2, MRPL17, UTP15, ATP5PO, SPINDOC, SARS2, ZNF622,
CSTF3, CARS2, H2AC20, RARS2, SPACA4, TBCE, CHAF1B, FADS2, SEPHS1, TMX2, EIF1AX, KRT78, TUFM, NKAP, PPIE, SRRM2, TMEM160, EIF4G1, EVC2, ABCE1, GTF3C3, H2BC6, IFT54, ZWILCH, AGAP9,
BRD8, MVK, SMARCA4, BRF2, SRGAP2B, SRGAP2C, DDX3X, PPP4R2, RCE1, IRF2BP1, MAGED4, MAGED4B, STRIP1, ADGRB2, HNRNPCL2, NRF1, UCHL5, UTP25, RPL19, TRIM49D1, ORC1, RBM28, MRPS2, MED20, MRPS24,
BAZ2A, TEDC2, COX7C, NOP10, BCS1L, DSN1, TRAF2, TNPO3, BRD4, PRPF18, NT5DC2, ELP4, LIPT1, MYBL2, SETDB1, COX5A, MED18, KANSL2, SNAPC1, VPS13A, TAF1C, RABIF, BCCIP, METAP1, CSPP1,
FAM163B, MTMR4, NAE1, NMT1, SPATA31A7, GOSR2, IRS2, PSMB2, MTOR, REXO1, CCDC27, PHAX, PNO1, BRD1, PTGIR, RGPD2, UTP3, GARS1, PHB2, MAD1L1, MCM3AP, MRPL38, H2BC7, TAF5, MT1E,
ANGPTL4, CHTF18, MIPEP, NOM1, NUP62, DDX5, LSM4, HNRNPM, PLRG1, SPACA3, NOL8, PISD, PSMB5, VARS2, NTN5, PCP2, MRPS26, ATF7, GTF2H2C_2, PQBP1, ACTL9, CHKA, DDX18, PNKP, SYMPK,
RTCB, BCO1, IQCJ, NOC4L, ATP6V1H, QRSL1, MED26, RRP12, GOLGA3, RPL17-C18orf32, TECR, VWA7, SYT15, SNRPB, WDR55, NRBP1, CUX2, TSLIG3B, THOC6, PREX1, THOC5, APRT, CRNKL1, SRP54, COPG1,
NOL12, SIN3A, MAX, MUS81, NUMA1, RSPH6A, CCDC86, DHX35, PAICS, RILPL2, YJU2B, MRPL33, RSPH10B, XRCC6, WDR5, CRX, PDCL3, SNRNP27, TINF2, ITPK1, GATA2, KDELR1, ACTR3, CCZ1, ARCN1,
FAM25BP, FAM25G, KRTAP4-5, SRSF10, EMC6, FURIN, ORC3, SOX12, ATAD5, KMT2D, MUC16, ZNHIT6, EMC3, TIAL1, VPS16, WNT8B, IQCN, PGS1, PRCC, DHPS, PSMD7, TTC1, ARL17B, BHLHE41, HAP1,
RHOA, FAM193A, PTPA, FASTKD5, GFM1, UQCC3, CFAP97, RUBCN, LSG1, VRTN, DRD5, ISCA2, PSMD3, TUBB2A, UBE2L3, SRRT, TADA2B, UNC13D, IMMT, UPF1, LSM12, TRMT6, DDX41, SPTLC2, HTATSF1,
INTS1, TIPRL, TIMM29, JUNB, NANOS1, HEATR3, NAA20, CMPK1, ACTR5, KCNJ14, LCN10, LUC7L3, CHMP1A, RABL2B, SACM1L, FOXD4L1, CNOT10, ELOA3P, BTG1, CLK3, YIPF3, GATC, CDK12, IPO7, RAE1,
NPIPB3, NPM1, OTOP1, RABL2A, HIRA, TIMM22, TIMM23, ADRM1, ATL3, CPEB2, DPH3P1, PRUNE1, FBRS, MED25, NSMCE4A, NUFIP2, ZCCHC7, UQCRC1, PAF1, ZNF322, COPS3, HIF3A, PRAMEF5, SUMO2, DCLRE1B,
GPKOW, CACTIN, ACAD8, DEPDC5, PLEKHA5, ADGRL1, MRPS21, GPRIN2, NPAS1, RHOF, RPLP1, COX4I1, NMNAT1, ORC6, WARS2, TUBGCP6, UBE2Q2P16, CENPH, ZFYVE1, AMY1A, AMY1B, AMY1C, SUGP1, TCOF1, ATP5MGL,
ATP6V1C1, KCNQ5, LUC7L2, MAD2L1, PRMT2, WRAP53, ZNF219, CLASP2, DDX42, MRPL16, RPF1, PPP1R11, KRTAP2-3, TANGO6, NPRL2, BAP1, PPP2R3C, RHBG, DAP3, MRPS18B, NPRL3, RRP9, GPX4, RINT1, TRA2B,
CUL3, MAD2L2, BMAL2, UNC119B, NELFA, RGPD8, COQ3, NBPF14, PCNT, PFDN5, ZSWIM8, SHFL, CGB3, RRN3, TMEM164, GBF1, TBC1D16, LTV1, TUBB8, AATF, CFC1, IGBP1, RHOQ, HACD2, GINS4,
GPR88, RRP15, RCC1L, ABT1, IRF2BP2, MBNL1, PPIAL4D, AZIN1, CWC22, AGBL5, RESP18, RPS21, TOMM40, ATXN2L, COMMD4, PI4KA, SETD1A, ATP5MF, EXOSC8, EIF2B1, EPAS1, GGTLC2, FER1L5, GLRX3, COP1,
ITPR2, KTI12, RAMP2, CCZ1B, EXOC3, TRIM41, TERT, USP37, INTS8, ISG20L2, KDM2A, VDAC2, ELSPBP1, MYPOP, TFAM, RPL39L, DCPS, AKIRIN2, DPH2, HDGFL2, TGFBRAP1, XRN2, RPF2, TIMM44, VAT1L,
NUCLEOLIN, CFC1B, ECT2, DGCR8, AAMP, FOXD4, GTF2E2, MRPS7, GOLGA6B, GTF2H2C, MED8, POLR3B, WIPF1, ETNK2, MRPL41, ACTB, GALK1, GET3, CINP, IQCE, NUP43, TOMM20, VRK1, BUD13, INKA1,
MOB4, BCAT1, MCM6, SLC16A11, DACT3, NAF1, PUM3, ANKRD11, KRTAP4-11, POTEJ, TACR2, MICOS13, COX11, PLCB2, AUP1, MRPL37, SHC1, ZNF316, ANKLE1, DPF2, CNOT9, SEPTIN7, TOPBP1, AKAP1, NOP14,
DGKA, ARMCX6, GOLGA8H, HSPB8, ARPC2, DNM1, DDX39A, NSFL1C, MBD3, RUMY4, KCNG2, PGGT1B, RHBDF2, CD8A, CEP97, LMTK3, NDUFAF5, PIAS1, TRIM15, UXT, ZBTB17, ATP1B3, KCNJ12, RNMT, UTP11,
CENPN, H4C14, H4C15, NUBP2, STN1, PABIR1, PLA2G4E, RHOG, MROH8, PRKDC, ZBED1, KICS2, KATNA1, SRGAP2D, CD300LG, FZR1, MTCL2, CHGA, GPHRB, IKZF3, HAUS1, HSPD1, LCE1A, MAGOHB, MED17,
PSMA4, DRG2, AFG2A, UBB, DNAAF5, TTC4, BRAT1, CHTF8, H3-3B, THOC1, TEX10, OLFML3, KRTAP9-7, SEC16A, SLIT1, PELO, MRPS23, ZFTA, MRPS18C, PEX26, TUBE1, MED27, MRPL9, RADIL, SRPRA,
BASP1, KRTAP5-3, RBBP8, UBE2N, DHX34, NPIPB6, EIF3J, HOXA11, MYOC, NPIPA3, CDK11A, NONO, NPIPA5, POLD1, CENPV, LDB3, SMARCC1, CAND1, CENPC, PILRA, SETSIP, ZNF492, NUP214, PDCL, PPP1R18,
CLEC18B, AQP12A, EXOC1, RENBP, ASB6, MRM1, CTU1, DCTN6, POFUT4, GINS1, ADAT2, H2BC26, ZNF333, EIF3A, ICE1, PRAMEF4, CLTA, GTF3C5, GNG5, KIFC1, CEP43, NUDT4, PPP1R35, RAB26, SLC35B1,
FLYWCH1, MMP23B, TRUB2, PDE4C, TERF1, TMEM130

Cells: NB4 (Acute Myeloid Leukemia Cell Line)
Setup: Timecourse, 14 Doublings
Phenotype: cell proliferation
